# BRD-K07762528

Organism: Homo sapiens
Source: Harmonizome dataset LINCS L1000 CMAP Chemical Perturbation Consensus Signatures
Set type: small molecule perturbation
Association: gene-small molecule associations by differential expression of gene following small molecule perturbation
Measurement: gene expression by L1000 assay

Increased expression (273):
TAX1BP1, RBM26, MCM3AP, LRRFIP1, ZNF654, BAZ1A, FAT1, RANBP2, GTF2H2B, SON, BRWD1, PHKA2, PSME4, TOP2B, TAOK3, TTC21B, ZSWIM8, NPTX2, CALCOCO2, SETX, CA5B, C6orf62, MICAL3, PIKFYVE, SPECC1L,
INSR, FNBP1L, SNRNP200, PANK3, TRIP12, KPNA6, ADNP2, EGLN3, NINL, RAPGEF2, USP16, NBPF10, GOLGA8H, FGD6, GOLGB1, IGFBP5, UBE2O, JAK1, CABIN1, OGA, BCLAF1, SEC62, BRD4, RGP1, HNRNPH1,
SEC24B, NCOA3, FBXW7, KATNIP, ZNF107, DDX5, ZNF83, VSTM4, NEMP1, HECA, FAM169A, ZNF281, DIAPH1, IGF2R, WASF2, ANGPTL4, ZNF180, THOC2, NONO, CELF1, ZNF211, EP400, SEC14L1P1, ATP1B3, FEM1C,
PRPF40A, MYCBP2, CWH43, TMEM131, BTAF1, ZC3HAV1, TRPS1, USP47, INSIG1, THAP9-AS1, ERCC3, PNN, BZW1, TMED5, ROCK1, DHRS2, COL21A1, PGAP1, AFF1, BPGM, MANBA, CNOT1, PKD1P1, ENDOU, EXPH5,
WDR26, RBM4, FARP2, AEBP1, RPGR, POM121L9P, PATJ, FAM184A, MED23, ETFDH, SF3B1, ZC3H11A, TASOR2, CLUHP3, RO60, ARNT2, SPAG9, ENAH, LOC155060, GARS1, CREB3L2, SERINC5, TRIM52, COL1A2, ZNF3,
CT55, HNRNPM, GAL3ST1, MARF1, NPIPA1, CUX1, DNMT1, GGNBP2, AFF4, RBBP6, TRIM2, NSUN6, ST13, CEP350, MTOR, AOC2, PHLPP2, RUNX1, EXT2, TMBIM6, MKRN1, POLR2J4, GOLGA4, SEMA5A, EIF5B,
LRRC8B, PHKA1, SYNE2, LPP, SEC24C, KAT6A, DDX21, PACSIN2, ZNF23, MAFG, MAP3K9, NASP, AMFR, SUN1, CEMIP2, ASCC2, GCC2, SNX29, TPR, C14orf132, GORASP2, YTHDF2, MARK3, RBM15, AKAP9,
SLC6A2, SREBF2, SS18L1, BAZ2A, RMND5A, RNF216, DPY19L1, FLRT1, PCMTD2, ARHGEF18, EP300, FAF2, QSOX1, SRSF11, SWAP70, DKFZP586I1420, RUFY3, KCTD9, PYHIN1, ZNF235, RAD54L2, MATCAP2, ZNF510, GOLGA3, NFIB,
PTK2B, EDN3, CES3, MTMR3, SNX13, CACNB2, CDK5RAP3, ZNF273, ZNF217, KIF13A, CHSY1, CPT1A, HIP1R, TRIM45, RCOR1, PPP1R9A, AHNAK, TACC1, SAFB2, MFAP3L, FUBP1, ANKLE2, TSGA10, SNTB2, TRRAP,
GCC1, IKBKB, PEX11A, ATOSB, ATRX, BTBD18, DDX3X, HNRNPA1, ABCA5, NUP50, PIAS1, ZNF671, DCLK2, REST, CAMSAP2, ACAP2, MORC3, CYB5R3, ANKRD12, CFAP44, PLEKHA8P1, IL1R1, CCDC93, TNR, ARHGAP32,
ADPGK, BAZ1B, KNTC1, ITSN2, SCUBE2, PCNT, SUZ12, EIF4G2, ITPR1, ZSCAN32, EBLN2, RNASEL, PRSS16, RBM5, STAM2, SORCS3, GGA2, ATP1B1, PLEKHA1, PRRC2C, PCSK5, UBE4A, CEP152

Decreased expression (282):
DLGAP5, SIRT5, PFN1, MEA1, PRDX2, KLHDC3, PDLIM1, GAMT, TP53, TNFSF12, UROS, ALKBH4, MYL9, LSM4, HSPA1A, MSRB2, MRPL2, ANAPC15, AIF1, NABP2, MRPL9, RABEPK, MAG, TSR3, GABRR2,
GADD45GIP1, SSNA1, MRPL24, FAM174C, MILR1, ARL2, ANK1, URM1, FARS2, EPHA4, CYC1, RTL8C, PAAF1, CCDC28B, DRG2, HIKESHI, UBL4A, LSM2, VEGFB, CD300A, MAP2K5, RAD51D, FLRT2, RIN1, NDUFB7,
NDUFS8, TRMT61A, PTTG3P, CAMKMT, C12orf43, TSKU, APOO, CUEDC2, HSD17B8, SLC25A11, MLST8, TUSC2, CHCHD3, ZKSCAN3, FOLR1, MRPS18A, GET3, CORO2B, BANF1, KDM8, CNPY3, SLC12A8, RNASEH2A, SORD, RITA1,
BYSL, PMF1, CDC42EP2, GJB1, ENSA, NHP2, NAA10, BST2, MPG, CLDN16, SLC11A2, GRWD1, NDUFA3, KLF1, RFXANK, B9D1, TMSB4Y, PKD1L1-AS1, SNU13, TBC1D29P, HBD, FIS1, HCN2, CREB3L1, SNCAIP,
CLEC4A, OPA3, PPA2, PSMB10, LST1, ACVR2A, FXN, MSI1, PUDP, TNFRSF14, SUMO3, PRMT1, PFKM, EMC6, GCNT4, TMEM186, FARSA, TBCC, SERPINA1, COA4, SLC37A4, MED27, NDUFS7, GCDH, FAM216A,
ST7L, RRAS, MYL5, MLLT11, C19orf53, GPR32, ICOS, CCDC106, SLC39A4, PNPO, CD244, MECR, SNUPN, DMBT1, RBBP9, GLRA2, ETV7, HAAO, MCTS1, TNNT3, PECR, TIMM22, CDKN2B, MTHFD1, CCDC51,
PTGES2, C8orf33, CDKN2A, PSRC1, RPP30, KPLCE, ALDH3B1, GPR45, RPH3A, ERGIC3, PSME1, MYL6B, FIBP, IBA57, NAALADL1, ARL6IP4, DXO, GFER, OR2H1, EXOSC2, ALDH1B1, ATP7B, DNPH1, CDH8, MRM3,
POLE3, TMEM187, TMEM258, HTR1F, SNCA, TBC1D2, PCP4, CDK4, RNF5, AOAH, CLCN1, DRAP1, MRPL48, TNFRSF10C, NME8, LILRA2, XRCC4, COMMD9, LAGE3, R3HCC1, AKAP4, KCNJ12, MTHFSD, OXT, TMEM160,
IL15, HCFC1R1, HMBS, NDUFAF4, OSGEP, KIF1C, FPR1, NIPSNAP1, SSX3, ABHD14A, TNS4, RSL1D1, TSR2, GTF2IRD1, PSMD4, DTYMK, BEX3, NEUROD6, PTGES, STYXL1, ECSIT, KLF12, TADA3, MYO19, YWHAE,
GTF3A, TZMP1, TIMM13, UTS2, MRPL4, IQSEC3, PSMB9, CZIB, SNRNP40, THAP11, ICAM3, FRS3, TOP3A, TAPBPL, MRPL57, SELENOW, MRPS12, ALG8, THOC6, DPAGT1, BDH1, RRP9, IPCEF1, IL32, PSME2,
BCS1L, WDR70, VPS52, CYBA, SLC19A4P, MRPS27, SHARPIN, TFEC, PKP4, TCTA, CINP, PQBP1, DECR2, CYP2W1, ITPK1, SARS2, TAX1BP3, NUBP2, ATP5MC1, FANCE, AURKAIP1, OTOF, PRMT5, TIMM50, MRPL44,
SAA3P, WSCD1, BTBD2, MRPL52, DDC, NTHL1, OR10H1
